C22orf23
Homo sapiens, CM4AI KOLF21J CRISPRi Gene Perturbation Atlas, Harmonizome

Up-regulated genes (225):
GPR151, RCSD1, SPHKAP, BTBD16, LRTM2, CD82, LYZ, ANKRD2, UBXN10, GOLGA8N, SOWAHB, UTS2, RSPH10B, VDAC1, CABP7, PCDHGA5, NYAP2, TRAPPC13, PPP1R42, GNG13, ZNF319, SMIM17, OR51B5, PCDHGB5, ASB9,
GDNF, ETV7, MAPK11, GUCY1A1, ZNF606, BHLHE40, ACSS1, PARP1, ZNF283, TSNAXIP1, CLK4, ELAVL4, COLEC10, C1QTNF1, RFX6, CCDC83, DRD2, PAPOLB, C13orf46, SCML4, TEKT5, STAT5B, OTOP2, SNX5, SCRT2,
GID8, WFDC11, MMP13, OLIG2, RAB41, ATP2B3, PRR4, ILF2, ZNF354B, NASP, PTPN9, CIROZ, TAS2R46, CNTFR, GNA15, GJA5, BPIFC, C2CD4B, EIF4E, CD5, OR51G2, CD80, APOF, SPAM1, ISM2,
C17orf78, OR2J3, FAM9B, FXYD3, TAL2, CCL15, SPATA6L, APOB, CTAGE15, FCMR, TRPV5, ZNF688, CHRNG, MYBPC3, ABCB11, AMER2, SIRPG, C7orf33, SPI1, TRPC3, TIMM17A, CCPG1, DNAAF1, OR2A2, TPGS1,
MS4A13, TBC1D21, HCRTR2, PCDHA7, ZNF17, NPIPA8, ATP6V0A4, F2, GREM2, GGT5, GLYATL3, GMCL2, NLRP9, HSH2D, SLC7A13, GMPS, GDF9, IFIT1, FBXO5, IL12A, C9orf43, SYCP3, ERICH6B, FGF8, MDFI,
TTR, SLC5A7, LIMS4, FOSB, ZNF71, MATCAP2, BSPH1, MZT2B, STAM, KCNK15, FBN1, TTC9B, LOX, PLET1, SULT2B1, CLEC19A, STMND1, FAM228A, SPINK7, TBC1D26, KCNH3, STEAP4, HCRTR1, WNT7B, GLTP,
AVP, ANGPTL1, GRAP, OPTC, ZMYND12, GLYATL2, FABP9, PRSS33, ABCG8, PHYHIPL, SAMD11, ADTRP, XYLB, MEI1, SNPH, PGAM4, PDCD1, CETP, VCX3B, HAL, PCDHGA11, PLPP4, ARHGAP20, TSPAN32, CLEC20A,
C18orf63, LOC122539214, IGIP, LGALS4, ARPIN, PCDHB4, TDRD9, C1orf146, HMGCR, CCDC74B, ST3GAL5, MRLN, ZNF616, CFB, SURF2, H2AC15, CD68, PGR, SLC28A2, DNAH3, ZNF804A, HEMGN, ASB12, KLHL10, OR52N5,
SLC18A3, HTR4, DRD4, APOBEC4, UNC93A, H3-5, CHCHD2, TMEM242, NRN1, UCN, TMEM129, MYF6, PCDHB11, GRAP2, HPGD, OR52I2, REELD1, CLCNKB, RAB36, SYTL5, EID2, MXRA5, CNTN6, FOXN4, ASB15
